# BRD-A24396574_celastrol_A375_24_h_3.33_um

Organism: Homo sapiens
Source: Harmonizome dataset LINCS L1000 CMAP Signatures of Differentially Expressed Genes for Small Molecules
Set type: small molecule perturbation
Association: gene-small molecule associations by differential expression of gene following small molecule perturbation
Measurement: gene expression by L1000 assay

Increased expression (77):
1060P11.3, ADAMTS1, ADAMTS5, ADIRF, ARL4C, ASS1, ATF3, C1S, C2CD2, CAV1, CCL8, CCN1, CDH1, CHAC1, COL15A1, COL6A2, COL6A3, CPE, CRISP3, DKK1, DUSP1, EDN1, EGR1, FGL2, FOS,
GADD45B, GATA2, GATAD2A, GJA1, HMOX1, HNRNPA0, HSPA6, ID1, ID2, ID3, IER5, IGFBP3, JUN, KCTD12, KLF10, KLF4, KLF5, KRT23, LMNB1, MAFF, MATN2, MFAP5, MID1, MMP9, MX1,
MYC, NFKBIA, NRCAM, NTS, PARM1, PLAGL1, PLK2, PLVAP, PPP1R15A, PRKCQ, PTGER4, RND3, RRS1, RUNX1T1, SAT1, SCGB1D2, SCGB2A1, SCGB2A2, SIK1, SLPI, SOX17, TFPI2, U2AF1, USP1, VAV3,
VGLL1, VWF

Decreased expression (54):
AKR1C3, ALDOC, ATXN1, BAD, BLOC1S1, CD52, CD59, CEMIP, CLDN18, COA3, COMMD8, COX5B, COX7B, CPD, DCUN1D4, DCXR, DMAC2L, ECI2, ELOB, GCHFR, GSTA4, HEBP1, HNMT, HOPX, ITGB3BP,
MAGED1, MPG, MSRB1, NARF, NDUFA2, PFDN5, PGC, PNKP, POLD4, PRDX2, RBX1, S100A4, SCAND1, SCGB1A1, SELENOP, SERPINA3, SERPINB6, SFTPA2, SFTPB, SFTPC, SKIC2, SLC1A1, SLIRP, TFPI, TMEM100,
TSPAN6, TXNDC9, UBL5, UXT
